# CPC020 VCAP 24H-BRD-K94173926-10.0

Organism: Homo sapiens
Source: Enrichr library LINCS L1000 Chem Pert
Set type: genes differentially expressed after treatment with a drug or compound
Resource: https://clue.io/

Up-regulated or higher (64):
ADCY2, ADH5, AKAP13, AKT1, APOBR, ASRGL1, ATP5PD, ATP8A1, C2CD5, C5, CBLL1, CDHR1, CDKN2D, CENPN, CEP72, CNOT8, COL8A2, CPA4, CROCC, CTF1, CYLD, CYP2W1, DBH, DCAF10, DNAH9,
DNAJB4, DRD2, DYNC2LI1, EGOT, EI24, EIF1AX, EPOR, EPS8, ERLIN1, FBXO9, GAPDH, GAR1, GREM2, GRID2, GYG2, HSD17B11, HSPH1, IFI44L, IL17RC, JUN, KAT7, KAZALD1, KHDRBS3, MAIP1, MELK,
NPBWR2, PMPCA, PPFIBP2, PRY, RBM15B, RRP8, SGF29, SLC27A3, STX1A, STXBP2, XBP1, ZNF783, ZNHIT2, ZSCAN12

Down-regulated or lower (19):
- ADGRE3 (adhesion G protein-coupled receptor E3)
- AMD1 (adenosylmethionine decarboxylase 1)
- AMH (anti-Mullerian hormone)
- ARL1 (ARF like GTPase 1)
- BCAR3 (BCAR3 adaptor protein, NSP family member)
- BCL6 (BCL6 transcription repressor)
- CD8A (CD8 subunit alpha)
- CDC16 (cell division cycle 16)
- CIAO3 (cytosolic iron-sulfur assembly component 3)
- CLIP1 (CAP-Gly domain containing linker protein 1)
- CR2 (complement C3d receptor 2)
- DEXI (Dexi homolog)
- EED (embryonic ectoderm development)
- FOLH1 (folate hydrolase 1)
- GUCY1A2 (guanylate cyclase 1 soluble subunit alpha 2)
- HTR5A (5-hydroxytryptamine receptor 5A)
- PTPRC (protein tyrosine phosphatase receptor type C)
- TGFBR2 (transforming growth factor beta receptor 2)
- ZC2HC1C (zinc finger C2HC-type containing 1C)
